Organism: Homo sapiens
Source: Harmonizome dataset NIBR DRUG-seq U2OS MoA Box Gene Expression Profiles
Set type: drug perturbation
Association: gene-drug perturbation associations by differential expression of gene following drug perturbation
Measurement: gene expression by RNA-seq

Increased expression (5):
- LSM7 (LSM7 homolog, U6 small nuclear RNA and mRNA degradation associated)
- C19orf33 (chromosome 19 open reading frame 33)
- FAU (FAU ubiquitin like and ribosomal protein S30 fusion)
- MYL2 (myosin light chain 2)
- RNF181 (ring finger protein 181)

Decreased expression (2):
GPR107 SPAG9

Gene set: AF-33-HJ54_1uM
Dose=1uM, 7-chloro-N-cyclohexyl-1-(2-morpholinoethyl)-4-oxo-1,4-dihydroquinoline-3-carboxamide, CNR2 agonist targeting CNR2 (Novartis, 16086891)
Link: https://pubchem.ncbi.nlm.nih.gov/compound/16086891
